Organism: Homo sapiens
Source: Enrichr library LINCS L1000 Ligand Perturbations
Set type: genes differentially expressed after treatment with a ligand
Resource: https://clue.io/

Up-regulated or higher (130):
CA2, ACOT13, PLAT, IGLJ3, XPO7, CST6, ADAMDEC1, PRUNE2, H1-2, SLC26A3, SATB2, S100A7, PLA2G2A, PALLD, COL11A1, CALD1, TNFRSF12A, SCG5, GJA1, FCGBP, HLA-DRB1, HLA-DPA1, CHI3L1, PDGFRL, CDH1,
FOXF1, TXNDC9, IGL, IGLV2-23, CXCL14, SPON1, IFI44L, FASN, TGFBI, CD69, ATF3, SEL1L, SRGN, CCT2, ADH1B, MT1E, SEMA3C, CDC5L, CELF2, RGS1, MFAP5, CASP1, ENTPD1, EMP1, IGHD,
IGKV4-1, PCNA, PDZD2, PFKFB3, CD44, AGPAT5, SCD5, NOX1, PECAM1, RNASE6, CD74, ETS2, AQP1, CAV1, CD163, EPHB2, CLIC5, POU2AF1, THBS1, FZD6, HMG20B, FZD5, MTUS1, UBE2J1, IGFBP7,
ITM2C, IGKC, CADM1, UGT2B17, NETO2, IFT57, TNNT1, CRABP1, FN1, HOOK2, SLC38A1, SHB, MX1, EREG, RSAD2, HILPDA, PCK1, CD320, RELN, IGHM, CNN3, REG1B, CENPU, TGM2, JCHAIN,
REG3A, CD24, H2BC5, IGKV1-5, GBP1, GGH, ACLY, CDKN2A, HLA-DRA, CDH3, H2AC6, HBEGF, GUCY1B1, RUBCNL, DDX60, ANXA3, RECK, GREM1, EVI2A, PLAGL1, SDC2, OPHN1, MDFIC, OLFM4, PHLDA2,
CEACAM7, TNFSF10, FABP5, CLCA1, GRB7

Down-regulated or lower (171):
BASP1, SULT1A1, FEZ2, RARRES1, PRAME, CD99, MAP3K5, CYP3A5, GATA2, BGN, PRTN3, IRX5, NR1H3, SLC31A1, HIP1, ANXA10, OBSL1, NR2F2, CD1E, ADGRG2, MPO, MAOB, TBC1D1, SLC47A1, FZD10,
THBS2, MAP2K3, RNASE2, NDFIP1, FPGS, GPX7, MYBL1, SPRED2, CXCL8, H2BC8, FBLN5, GNLY, RPS26, BEX1, STAR, DLK1, GAD1, NELL2, SORBS2, EPHA3, PELI1, CCNI, SOD2, ANGPT1, NAV3,
JAM3, FIBP, STEAP4, MSMB, MME, APOD, NFATC1, CRIP1, H3-3B, CALB1, TSPAN8, COL3A1, DKK1, SORL1, WWP2, EHD3, ERLIN1, SERPINB2, BCL6, CFD, CNR1, CXCL5, SLC2A10, DAZAP2, MAP4K4,
GDPD5, TFF2, ANAPC13, RRAGD, TENT5C, RABGAP1L, HS3ST1, F5, NCOA1, BPIFA1, VNN1, ALDH8A1, RAB11FIP1, PDZK1, TEX10, HOXC6, PRPF4, AQP3, ELANE, MYCN, TBL1X, ZNF586, TFF1, FOXC1, HSD17B2,
HAL, XYLT1, CSF3R, NFATC3, GMDS, PDGFC, PSME4, RASA4, HOXC10, ITGBL1, NGRN, DCLK1, NFKBIB, MUC5AC, PEG3, GABRP, H1-0, IRS2, PRKCZ, ATP8B1, S100P, AKR1C1, PDIA3, FBP1, SULT1C2,
MAGED1, CANT1, GSTA1, GALNT14, TESC, MGP, PTX3, CPVL, TFF3, GRB14, PTBP3, TFPI, DNAJC12, CLDN10, KLRC3, AKAP7, VGLL4, NDN, CD8A, TCN1, AKR1C2, TARP, MAP7, HSPA8, SMA4,
TNFRSF11B, LTBP1, CRISP3, ADD3, MAPRE2, BEX3, NOTCH2, S100A10, STATH, VAT1, PPBP, LRRFIP1, SYNE1, ELF5, MAF, KRT19, ZSCAN18, SMAD3, CD3E, DDAH1, SERPINB3

Gene list: IGF2-BT20
